Gene set: RNMT
Organism: Homo sapiens
Source: Harmonizome dataset CM4AI KOLF21J CRISPRi Gene Perturbation Atlas
Set type: gene perturbation
Association: gene-gene perturbation associations by differential expression of gene A following perturbation of gene B
Measurement: gene expression by RNA-seq
RNA (guanine-7-) methyltransferase.  (NCBI Entrez Gene Database, 8731)

Increased expression (233):
TAS2R31, OR52H1, SLC26A1, IZUMO3, PRICKLE4, FGL2, GLUD2, PON3, LRRC14B, ADTRP, NME8, PAX2, CHRNG, CHRND, PIGZ, FOXL1, GJA5, TMEM212, ABCC2, LURAP1L, RASL10A, NYAP2, CSRP1, HTR6, DNAJC5G,
SYCP3, OLIG1, HLA-DRB5, FAM216B, VSX1, SULT6B1, CLEC14A, OR4D9, OVCH1, ETV7, HIC1, PRDM1, SPTSSA, BRICD5, RNF7, SIGLEC1, GDNF, TAL1, C11orf86, MARCKSL1, NRROS, ADAMTSL2, OR2AJ1, GLRA3, F2,
GNRH2, ALDH8A1, PNMA6F, CCDC9B, GIPC3, DDC, GBP2, UNC93A, YPEL4, AVPR1B, CD300LF, GPR35, OR2T8, CYP2C9, CFAP65, BNIP5, LY6S-AS1, DRC3, C4orf54, CIMAP1B, H4C15, H4C12, H3C14, STPG3, MPIG6B,
RTL5, GBA1, CYLC1, TMEM40, C1QTNF9, ESR1, TLR7, HAPLN2, OR2A12, TMEM237, PAPOLB, PARK7, PTPRC, CD300LG, ELAVL3, PIWIL3, PIWIL1, MYPN, WNT16, KHDC1L, F5, GATA1, SDR16C5, PCDHGC4, GDF9,
LRRC70, ALG10B, SAA4, PTER, LRRC36, MUCL1, FOXE3, TMEM131, MUC13, MUC15, VWA3B, IL13, CHI3L2, KISS1, PCDH18, TRIM55, ALDH3B1, APOC4, ZNF132, NXNL1, CST1, AQP6, GOLGA6B, ADAM2, SLC52A1,
LAIR1, CD52, CDH10, ANKS4B, P2RX1, KLK15, FAT1, MOS, LGMN, GPR152, PLA2G2C, OTP, WNT2, DRC7, GOLGA8Q, LRRC24, NCOA4, PRTN3, INSM1, CST7, FBXO40, PCDHA13, KLK3, CHRNA2, EPHA10,
TH, SMIM17, PDCD1LG2, TSPYL6, CFP, CPO, PADI6, DBH, PXT1, FITM1, MNX1, AMER3, NPR3, ISLR2, DDX4, OR14A16, ZC3H11B, SHISA3, CCNO, SYTL3, GRAP2, NR2E1, RAB7B, ITPKA, TMEM86A,
PSD2, PSORS1C2, GABRD, IFIH1, BTBD16, BARHL2, KIF4B, TPRX1, GPR50, COL11A2, RNASE6, GRM6, ACKR1, OR9K2, ABCA10, MYRF, HSP90B1, TMEM92, SLC46A3, FBXL17, EPHX1, COXFA4, EPCAM, EXOSC7, SAYSD1,
YBX1, ATP7B, SEPHS1, ATP6V0A4, VWF, CCDC141, PFDN2, KCTD12, ZNF12, ZNF345, NAAA, CWC15, UBE2E1, ZSWIM7, POLR1C, HNRNPF, ZKSCAN4, HSDL2, RARRES2, PRMT2, SF3B6, CUZD1, NHSL2, SETBP1, DNPH1,
POLN, GPR87, SLC22A5, ADSS2, AP4S1, MYH10, TES, H2AZ1

Decreased expression (121):
- COX15 (cytochrome c oxidase assembly factor COX15)
- CD160 (CD160 molecule)
- SPINK2 (serine peptidase inhibitor Kazal type 2)
- ZC3H11A (zinc finger CCCH-type containing 11A)
- PCDHA6 (protocadherin alpha 6)
- ACAN (aggrecan)
- SULT1C4 (sulfotransferase family 1C member 4)
- SLC5A5 (solute carrier family 5 member 5)
- TFPI (tissue factor pathway inhibitor)
- ZNF471 (zinc finger protein 471)
- BEST2 (bestrophin 2)
- FBXO32 (F-box protein 32)
- AXDND1 (axonemal dynein light chain domain containing 1)
- SERPINE1 (serpin family E member 1)
- TMEM79 (transmembrane protein 79)
- CD38 (CD38 molecule)
- RLN1 (relaxin 1)
- CA9 (carbonic anhydrase 9)
- ARSA (arylsulfatase A)
- GRIN2C (glutamate ionotropic receptor NMDA type subunit 2C)
- MPZ (myelin protein zero)
- SLC16A6 (solute carrier family 16 member 6)
- MYO16 (myosin XVI)
- PTAFR (platelet activating factor receptor)
- MRPL53 (mitochondrial ribosomal protein L53)
- IL18R1 (interleukin 18 receptor 1)
- IQCH (IQ motif containing H)
- LAMC1 (laminin subunit gamma 1)
- BRDT (bromodomain testis associated)
- OVOL3 (ovo like zinc finger 3)
- IQGAP1 (IQ motif containing GTPase activating protein 1)
- KLK4 (kallikrein related peptidase 4)
- UBE2QL1 (ubiquitin conjugating enzyme E2 QL1)
- ATP4A (ATPase H+/K+ transporting subunit alpha)
- LY6H (lymphocyte antigen 6 family member H)
- OTOP2 (otopetrin 2)
- PDF (peptide deformylase, mitochondrial)
- SMU1 (SMU1 DNA replication regulator and spliceosomal factor)
- LAT (linker for activation of T cells)
- LNPK (lunapark, ER junction formation factor)
- CRYZL2P-SEC16B (CRYZL2P-SEC16B readthrough)
- NICN1 (nicolin 1, tubulin polyglutamylase complex subunit)
- TEX46 (testis expressed 46)
- MROH7 (maestro heat like repeat family member 7)
- KCNT2 (potassium sodium-activated channel subfamily T member 2)
- STARD6 (StAR related lipid transfer domain containing 6)
- REC114 (REC114 meiotic recombination protein)
- ARHGEF38 (Rho guanine nucleotide exchange factor 38)
- NUTM1 (NUT midline carcinoma family member 1)
- TBX6 (T-box transcription factor 6)
- PKHD1L1 (PKHD1 like 1)
- ERICH6B (glutamate rich 6B)
- PHACTR2 (phosphatase and actin regulator 2)
- PLB1 (phospholipase B1)
- FAM20C (FAM20C golgi associated secretory pathway kinase)
- C1orf50 (chromosome 1 open reading frame 50)
- KCNJ10 (potassium inwardly rectifying channel subfamily J member 10)
- SAMD12 (sterile alpha motif domain containing 12)
- CBX5 (chromobox 5)
- SLC6A11 (solute carrier family 6 member 11)
- UQCC5 (ubiquinol-cytochrome c reductase complex assembly factor 5)
- DKKL1 (dickkopf like acrosomal protein 1)
- TMOD1 (tropomodulin 1)
- CFAP44 (cilia and flagella associated protein 44)
- TNFRSF1B (TNF receptor superfamily member 1B)
- SIGLEC10 (sialic acid binding Ig like lectin 10)
- HSD3B7 (hydroxy-delta-5-steroid dehydrogenase, 3 beta- and steroid delta-isomerase 7)
- CHP2 (calcineurin like EF-hand protein 2)
- SHC2 (SHC adaptor protein 2)
- TMEM38A (transmembrane protein 38A)
- RNMT (RNA guanine-7 methyltransferase)
- ZNF888 (zinc finger protein 888)
- TMEM179B (transmembrane protein 179B)
- SPINT2 (serine peptidase inhibitor, Kunitz type 2)
- TTL (tubulin tyrosine ligase)
- PTEN (phosphatase and tensin homolog)
- KLRG2 (killer cell lectin like receptor G2)
- ZNF101 (zinc finger protein 101)
- POLE3 (DNA polymerase epsilon 3, accessory subunit)
- RIC8B (RIC8 guanine nucleotide exchange factor B)
- USPL1 (ubiquitin specific peptidase like 1)
- EFNB1 (ephrin B1)
- ZZEF1 (zinc finger ZZ-type and EF-hand domain containing 1)
- FSD1 (fibronectin type III and SPRY domain containing 1)
- GHRHR (growth hormone releasing hormone receptor)
- NRG2 (neuregulin 2)
- PKP3 (plakophilin 3)
- FIBCD1 (fibrinogen C domain containing 1)
- CADPS (calcium dependent secretion activator)
- CAD (carbamoyl-phosphate synthetase 2, aspartate transcarbamylase, and dihydroorotase)
- PLK4 (polo like kinase 4)
- TET1 (tet methylcytosine dioxygenase 1)
- REV1 (REV1 DNA directed polymerase)
- DEAF1 (DEAF1 transcription factor)
- ABCB9 (ATP binding cassette subfamily B member 9)
- HTR7 (5-hydroxytryptamine receptor 7)
- GLRA1 (glycine receptor alpha 1)
- UBE2C (ubiquitin conjugating enzyme E2 C)
- INHA (inhibin subunit alpha)
- SLC25A33 (solute carrier family 25 member 33)
- NMRK1 (nicotinamide riboside kinase 1)
- NOP9 (NOP9 nucleolar protein)
- RPL12 (ribosomal protein L12)
- PHF20L1 (PHD finger protein 20 like 1)
- TTC6 (tetratricopeptide repeat domain 6)
- HSF1 (heat shock transcription factor 1)
- ALPK3 (alpha kinase 3)
- CLCN3 (Cl-/H+ antiporter 3)
- SH3PXD2B (SH3 and PX domains 2B)
- CRTC1 (CREB regulated transcription coactivator 1)
- CAMKK1 (calcium/calmodulin dependent protein kinase kinase 1)
- ANP32E (acidic nuclear phosphoprotein 32 family member E)
- KIAA0753 (KIAA0753)
- SERPINB9 (serpin family B member 9)
- PLK3 (polo like kinase 3)
- PIGT (phosphatidylinositol glycan anchor biosynthesis class T)
- TUBB2B (tubulin beta 2B class IIb)
- C1GALT1 (core 1 synthase, glycoprotein-N-acetylgalactosamine 3-beta-galactosyltransferase 1)
- NCBP3 (nuclear cap binding subunit 3)
- TMEM37 (transmembrane protein 37)
- UTP23 (UTP23 small subunit processome component)
